Organism: Homo sapiens
Source: Harmonizome dataset CM4AI KOLF21J CRISPRi Gene Perturbation Atlas
Set type: gene perturbation
Association: gene-gene perturbation associations by differential expression of gene A following perturbation of gene B
Measurement: gene expression by RNA-seq

Increased expression (207):
ST18, HES3, SKOR1, UCP1, PAX5, SLC30A4, GRIA2, HCRTR2, SLC9C2, CELF6, SERPINA10, PCDHA2, IL12RB1, OR2A5, HBA2, BTN3A3, EQTN, SLC5A4, GPR52, GCKR, POSTN, PNLDC1, FAM81B, CYP4B1, WFDC13,
CD22, OR6B1, CDCP2, PF4V1, CFAP54, ATOH8, C3orf22, PTGER1, SPNS2, KCNE4, CCDC38, ADAT3, GNRHR, NAA11, PTPRC, MAP1LC3C, MAGEB2, CLXN, CCN5, NSG2, MYOCOS, TLE7, HAO2, PCDHGA9, GBP3,
CCDC187, SPATA46, SPMIP7, LY6S, PNMA6E, H4C14, H3-7, LY6L, PEAK3, H1-8, GPX5, LTB4R2, TCF23, SPDYC, TBX4, RSPH14, DMBX1, MSX1, UROC1, OLAH, DYNAP, CLEC6A, STX11, FMO1, ADRB1,
RAB36, MYL10, ZNF441, TSPAN1, OR52E5, LOC107986837, SFTA2, ZFP92, KLK14, TEX19, COX7B2, MCCD1, ALDH3B1, PAGE4, TRADD, TMEM204, HPX, CALHM1, KAZALD1, CTAGE9, BTNL2, POF1B, ZNF541, GRIN1, ITGB2,
ARL13A, SLC17A8, MEPE, GJB6, IL26, SERPINB3, TSPAN19, HMGB4, TMPPE, RGS8, SLC38A3, NT5C1B, TSPYL6, PHOX2A, NTN3, SCNN1D, CLEC9A, AMN, TF, PLSCR5, KIF4B, MAGEA9B, CCL25, FITM1, SERPIND1,
DYTN, TBC1D21, FLRT3, DNAJC22, ZNF474, CLPS, FOSB, PSMA8, C4BPB, KCNK9, RNF148, TMEM132E, TRPM5, AQP1, GNG8, VTCN1, TLR3, TXLNB, NOL7, C1S, SERBP1, FMC1, YTHDF1, NSMCE1, MRPL10,
MRFAP1L1, PCM1, NOVA1, KLF12, OTUD6B, FCRLB, UGT1A8, RPS10, LINGO2, DPF3, C2CD2L, MKRN2OS, SPRY4, RPS27A, STKLD1, CSP2, HSD17B7, CHN1, PHAF1, HBS1L, NARS2, TAFA3, XCL1, BCL2L1, HMGCR,
FBXO6, MCAM, RND2, TMEM192, GPRIN3, CDK15, SNTB1, ARMC6, MAST4, CHRNA5, TAPBPL, TMEM86B, DDX47, RAMACL, KLHDC8A, LRFN2, COA7, DISP3, RALGAPB, NTN1, KLHL12, CHD1L, SUCLG1, RPL29, NFKBIZ,
IGSF9, PAF1, ZNF514, CLP1, SLC26A2, WASHC5, HNRNPA3

Decreased expression (120):
AGA-DT, XKRX, VPREB3, EFEMP2, SOX30, TGM3, HNRNPA1L2, ALLC, MMP3, DNAJB14, ERICH6, C2orf80, ABCG4, KCNJ4, CCDC196, CPLANE2, WDCP, RIPK4, GABRB2, THSD8, BSND, MRPL53, OR2AG2, CORT, AQP4,
CRYBA4, BEAN1, CEL, RAB27B, CCDC78, RRH, NPM2, DAW1, VWA7, DRC7, ZGLP1, ITGA11, FBP1, GOLGA8N, KLF1, SIGLEC15, PPP6R1, ABCC6, MLKL, GABRE, SLC25A48, VPS53, SYMPK, SPRY1, BTBD2,
DAG1, CD109, RAI14, CA4, HSPA12B, ZBTB3, LY6E, MMP24OS, ZFP1, NCR3LG1, CARD14, KIAA1143, XRCC2, PEG10, TAGLN2, ANK3, SLC46A1, FREM3, DOP1B, ARRDC3, NPRL2, COMTD1, VENTX, LRRC69, VPS50,
FEM1B, LEMD3, STXBP4, SHD, PTPN5, UBE2D2, NABP2, LONP2, DPYSL5, TOB2, RSPH9, H2AC13, DNAJB1, DHTKD1, MBLAC2, MCM3, GHRHR, CBR3, SPESP1, SSX2IP, IL11RA, ACD, SYT16, SLC5A3, P2RX4,
FRA10AC1, INPP5D, SLC30A7, XPR1, ZNF155, ICAM3, GTF2IRD1, BCOR, DNAJC25, HSD17B2, TPRA1, CHRNA9, SIRT4, PROKR2, CPNE1, SRR, STK10, SKIC3, EIF2D, HYAL2

Gene list: IRF4
interferon regulatory factor 4. The protein encoded by this gene belongs to the IRF (interferon regulatory factor) family of transcription factors, characterized by an unique tryptophan pentad repeat DNA-binding domain. The IRFs are important in the regulation of interferons in response to infection by virus, and in the regulation of interferon-inducible genes. This family member is lymphocyte specific and negatively regulates Toll-like-receptor (TLR) signaling that is central to the activation of innate and adaptive immune systems. A chromosomal translocation involving this gene and the IgH locus, t(6;14)(p25;q32), may be a cause of multiple myeloma. Alternatively spliced transcript variants have been found for this gene. [provided by RefSeq, Aug 2010] (NCBI Entrez Gene Database, 3662)
